Organism: Homo sapiens
Source: Harmonizome dataset LINCS L1000 CMAP Signatures of Differentially Expressed Genes for Small Molecules
Set type: small molecule perturbation
Association: gene-small molecule associations by differential expression of gene following small molecule perturbation
Measurement: gene expression by L1000 assay

Increased expression (126):
1060P11.3, ABCG2, ABL1, ACBD3, AGR2, AKAP9, ALOX15B, ARFIP2, ATP2C1, AURKA, AZGP1, BMP2, BRD4, C1QA, CAMK2N1, CAT, CCL5, CCNB1IP1, CCNG1, CD44, CES1, CGA, CHI3L2, COL4A1, COL4A2,
COPA, CPS1, CRABP1, CRIM1, CRYAB, CXCL13, CYP3A4, DSC2, DSP, DUSP14, EFEMP1, EFHD1, EGFR, EIF4B, ELF5, ELOVL5, ENPP2, EPHX2, EPS8L2, ERBB2, FAM117A, FBLN1, FOSL2, FOXF2, FXR1,
GABARAPL1, GABRP, GADD45B, GCLC, GLUL, GNAL, GOLGB1, GOLPH3L, GPR88, GPX3, GSTA1, HMOX1, HOXA5, HOXC10, HSPA8, HSPB8, HSPH1, KRT14, KRT16, KRT17, KRT5, LAMB3, LBH, LDHB, LRRC8D,
LTBP1, MAOA, MFAP5, MME, MSMB, N4BP2L1, NAV2, NDRG1, NEDD4L, NEFH, NFIL3, NR3C1, NXN, P3H2, P4HA2, PACSIN3, PDCD4, PDIA5, PENK, PLTP, PRR5, PTP4A1, QPRT, RAPGEF2, RASIP1,
RBKS, RCN1, RGN, RORA, RPL31, S100A10, SCPEP1, SERPINH1, SH3BP5, SNHG32, SPP1, SRC, ST13, STAT6, STC2, STK26, STOM, TARP, TIMP3, TP53, TSKU, TSPAN13, TUSC3, UBR2, VAV3,
XCL1

Decreased expression (114):
AKAP12 ALDH1A3 ANXA1 ASRGL1 ATP6V0B BAMBI BCAT1 BHLHE40 BRCA1 CASP4 CCDC85B CCNB2 CCNE2 CD200 CD47 CDC25A CDC6 CDCA4 CDK2 CENPU CEP15 CHL1 COPS7A CRIP2 CRYBG1
CTNNAL1 CXCL12 CYCS DCTPP1 DHFR DHRS2 DTL DUSP4 DUSP6 EGR3 ELK3 EPHA2 EPHB2 ETV1 ETV5 EZH2 FABP7 FEN1 FHL1 FOSL1 GGCT GINS2 GRIA2 HBEGF HPCAL1
IER3 IFI16 IFIT1 IFITM2 IGFBP5 ISG15 ITGB1BP1 LOC100505650 MAL MARCKSL1 MCUB METRN MMD MSLN MX1 MYBL2 NACC2 NCF2 NPTX2 NRGN NT5E PCSK1 PDGFD PDGFRA PDLIM3
PEA15 PHLDA1 PHLDA2 PHTF2 PLAT PLSCR1 PNMA1 POLD4 POLE2 PRIM1 PRKCA PRSS3 PTGS2 PTPN12 PXMP2 RFC4 RFC5 RRM2 RXYLT1 SERPINE1 SERPINE2 SHCBP1 SLC20A1 SNCA SPRY2
SQOR SSBP2 STX1A TFPI TFPI2 THBS2 TIMM8B TIPARP TIPIN TK1 TMEM158 UPP1 WSB2 WT1

Gene list: BRD-A19500257_geldanamycin_A549_24_h_10_um
